Gene set: GJC3
Species: Homo sapiens
Database: Harmonizome dataset CM4AI KOLF21J CRISPRi Gene Perturbation Atlas
Description: gap junction protein gamma 3 (NCBI Entrez Gene Database, 349149)
Set type: gene perturbation
Association: gene-gene perturbation associations by differential expression of gene A following perturbation of gene B
Measurement: gene expression by RNA-seq

Increased expression (226):
TMPRSS11F, OSGIN1, OR10A6, C8orf48, GSTM5, CCL5, KCNJ9, SYCP3, DMRTC1B, NFAM1, TUBB1, GFRA3, BTC, RNF17, INHBC, NOTO, CARD16, SLC26A4, PI16, SCN2B, BSND, BTN1A1, HTR5A, SLC30A4, PECAM1,
BHMT2, AIRE, CYP27B1, OVCH1, THEMIS, DNAH2, GRM2, ANXA2R, CCR10, CD33, B3GNT8, PTK6, SPRR1B, CYP4F12, SFTPB, GUCY2F, TNFRSF9, C3orf22, GMFG, RLN3, NPIPA3, CRYGB, DBH, FER1L6, LOC114841035,
CXCL13, UNC5CL, C20orf202, SLC2A2, NEURL3, ADRB3, TMEM40, BDKRB2, MYEOV, HSPA6, LTB4R2, SELE, THSD8, CIMAP1B, ZNF593OS, MINDY4B, ARMH2, UBE2L5, DNAAF6, DUSP29, CPHXL2, ALPG, XKRX, PCP4L1, DAO,
TRIT1, IRF4, TMIE, RHOXF2, CIROZ, GGTLC2, DDX43, MEP1A, ACR, CYP3A4, CCDC92, SPATA22, GATA1, CLEC6A, ASIC3, LGSN, LRRC71, SAMD14, BLNK, BARX1, STIL, KLHL34, CALML6, GRK1, BTNL2,
DEFB107B, NOX3, CYP1A1, KLF2, WFDC9, SLC6A12, DRD3, RSPH10B2, MAMDC4, PSKH2, GABRD, C17orf107, ZNF365, MYF6, TMEM132D, NOG, OR56A4, LCT, DRD2, IL1B, CTSO, PLCD4, PSG8, FLRT3, TRIM7,
MSMP, CCDC70, ZPBP, OR52N4, OTOP1, IP6K3, TEX19, PATE4, COL6A5, SFRP5, MLIP, RHBDL1, UTS2R, SLC4A1, NTN5, ITGAM, CLEC2A, RTN4RL1, FOXP3, PARP15, LANCL3, CYP3A43, TGM1, KCNK15, TCN1,
NKPD1, CDCP2, OR51I2, CACNG3, NEUROD2, IRX5, LCP2, PLGLB2, AQP1, NUTM2B, C5AR2, MC5R, ROM1, FUT5, PKHD1L1, CDH26, ZNF319, P4HA1, CFAP126, LRRC51, PSMB10, ZNHIT6, LIF, SAMD12, ZWILCH,
DAPL1, GINS2, CST6, ST3GAL2, ZSWIM6, NTNG2, MED14, IRAK2, BHLHE40, SCAF8, WSCD1, CHST14, GPATCH1, MTMR7, GNB5, MTDH, LRIG2, ATP8B3, CHCHD2, ESR2, SHISA4, TLE3, MANEAL, PRKRIP1, MYO5C,
SNURF, DLGAP3, MOSMO, APOL2, PDSS1, CCDC85A, NPHP3, NFKBIZ, RBM3, ZNF439, CCDC25, TAF5, ZNF654, SH3GL2, BTNL8, ROR2, DPYSL2, B4GALT1, INTS3, TTPAL, FLNB, STXBP2, ZNF35, SRP54, WDR49,
ACTN4

Decreased expression (112):
- SEMA3C (semaphorin 3C)
- FAT2 (FAT atypical cadherin 2)
- SFN (stratifin)
- KCTD16 (potassium channel tetramerization domain containing 16)
- RHBDD1 (rhomboid domain containing 1)
- TPH2 (tryptophan hydroxylase 2)
- SMO (smoothened, frizzled class receptor)
- MRTFB (myocardin related transcription factor B)
- TBC1D14 (TBC1 domain family member 14)
- MVD (mevalonate diphosphate decarboxylase)
- CCDC38 (coiled-coil domain containing 38)
- CC2D2B (coiled-coil and C2 domain containing 2B)
- NRROS (negative regulator of reactive oxygen species)
- NALCN (sodium leak channel, non-selective)
- PSD4 (pleckstrin and Sec7 domain containing 4)
- C9orf43 (chromosome 9 open reading frame 43)
- CD164L2 (CD164 molecule like 2)
- KCNIP3 (potassium voltage-gated channel interacting protein 3)
- CPB2 (carboxypeptidase B2)
- PRSS22 (serine protease 22)
- KLLN (killin, p53 regulated DNA replication inhibitor)
- ACP7 (acid phosphatase 7, tartrate resistant (putative))
- KMT2B (lysine methyltransferase 2B)
- FKBPL (FKBP prolyl isomerase like)
- ZNF221 (zinc finger protein 221)
- FIMP1 (fertilization-influencing membrane protein 1)
- PARVG (parvin gamma)
- HID1 (HID1 domain containing)
- GTSF1 (gametocyte specific factor 1)
- C6orf118 (chromosome 6 open reading frame 118)
- OR2A12 (olfactory receptor family 2 subfamily A member 12)
- SMIM45 (small integral membrane protein 45)
- ELF4 (E74 like ETS transcription factor 4)
- ABCC3 (ATP binding cassette subfamily C member 3)
- NIPSNAP3B (nipsnap homolog 3B)
- ZFP57 (ZFP57 zinc finger protein)
- AIFM3 (AIF family member 3)
- WNK4 (WNK lysine deficient protein kinase 4)
- CPTP (ceramide-1-phosphate transfer protein)
- GPRC6A (G protein-coupled receptor class C group 6 member A)
- C11orf42 (chromosome 11 open reading frame 42)
- AMIGO1 (adhesion molecule with Ig like domain 1)
- SSC5D (scavenger receptor cysteine rich family member with 5 domains)
- GLB1L2 (galactosidase beta 1 like 2)
- RAB27B (RAB27B, member RAS oncogene family)
- FBXL22 (F-box and leucine rich repeat protein 22)
- TM4SF19 (transmembrane 4 L six family member 19)
- DNAH1 (dynein axonemal heavy chain 1)
- DND1 (DND microRNA-mediated repression inhibitor 1)
- VSTM4 (V-set and transmembrane domain containing 4)
- GSDMC (gasdermin C)
- STAT4 (signal transducer and activator of transcription 4)
- SFXN4 (sideroflexin 4)
- C1R (complement C1r)
- CLPTM1L (CLPTM1 like)
- COX6B2 (cytochrome c oxidase subunit 6B2)
- CHCHD1 (coiled-coil-helix-coiled-coil-helix domain containing 1)
- PWWP3B (PWWP domain containing 3B)
- TYMP (thymidine phosphorylase)
- CFAP90 (cilia and flagella associated protein 90)
- CIAO2A (cytosolic iron-sulfur assembly component 2A)
- PYCR1 (pyrroline-5-carboxylate reductase 1)
- IFNGR2 (interferon gamma receptor 2)
- NOL9 (nucleolar protein 9)
- ZER1 (zyg-11 related cell cycle regulator)
- ALDH6A1 (aldehyde dehydrogenase 6 family member A1)
- FKBP4 (FKBP prolyl isomerase 4)
- ATAD3A (ATPase family AAA domain containing 3A)
- HTR7 (5-hydroxytryptamine receptor 7)
- COA7 (cytochrome c oxidase assembly factor 7)
- ZDHHC12 (zDHHC palmitoyltransferase 12)
- VPS72 (vacuolar protein sorting 72 homolog)
- SRXN1 (sulfiredoxin 1)
- MROH8 (maestro heat like repeat family member 8)
- FHIP2A (FHF complex subunit HOOK interacting protein 2A)
- ADAMTS9 (ADAM metallopeptidase with thrombospondin type 1 motif 9)
- LTB4R (leukotriene B4 receptor)
- LSM1 (LSM1 homolog, mRNA degradation associated)
- RAB5C (RAB5C, member RAS oncogene family)
- PIN4 (peptidylprolyl cis/trans isomerase, NIMA-interacting 4)
- C2CD4C (C2 calcium dependent domain containing 4C)
- GNG3 (G protein subunit gamma 3)
- GABRQ (gamma-aminobutyric acid type A receptor subunit theta)
- DCAF12L1 (DDB1 and CUL4 associated factor 12 like 1)
- HPN (hepsin)
- CATSPERG (catsper channel auxiliary subunit gamma)
- JADE1 (jade family PHD finger 1)
- POLG (DNA polymerase gamma, catalytic subunit)
- PPP1R13B (protein phosphatase 1 regulatory subunit 13B)
- HELLS (helicase, lymphoid specific)
- TXNDC5 (thioredoxin domain containing 5)
- ARL16 (ARF like GTPase 16)
- DACT1 (dishevelled binding antagonist of beta catenin 1)
- APCDD1 (APC down-regulated 1)
- FAM161A (FAM161 centrosomal protein A)
- GPR18 (G protein-coupled receptor 18)
- CKMT1B (creatine kinase, mitochondrial 1B)
- RPP25 (ribonuclease P/MRP subunit p25)
- LTBP4 (latent transforming growth factor beta binding protein 4)
- DNPEP (aspartyl aminopeptidase)
- COL13A1 (collagen type XIII alpha 1 chain)
- BTAF1 (B-TFIID TATA-box binding protein associated factor 1)
- ZBTB14 (zinc finger and BTB domain containing 14)
- OGFOD2 (2-oxoglutarate and iron dependent oxygenase domain containing 2)
- CASP10 (caspase 10)
- TUT7 (terminal uridylyl transferase 7)
- UPF3A (UPF3A regulator of nonsense mediated mRNA decay)
- BAD (BCL2 associated agonist of cell death)
- TRIM26 (tripartite motif containing 26)
- FA2H (fatty acid 2-hydroxylase)
- MED24 (mediator complex subunit 24)
- MRPS6 (mitochondrial ribosomal protein S6)
